# Mok knockout mouse GSE15729 sample 2011

Organism: Mus musculus
Source: Enrichr library Gene Perturbations from GEO
Set type: genes differentially expressed after knockdown, knockout, mutation or overexpression of the named gene
Resource: http://www.ncbi.nlm.nih.gov/geo/

Up-regulated or higher (302):
Tsc22d3, Elmod1, Fam107a, Angptl7, Polr3g, A330043J11Rik, Fbp1, Cry1, Fxyd6, G530011O06Rik, Avil, Coch, Atp6v1g2, Cyp21a1, Fam47e, Npr3, Zfp955b, Htr3a, Plcxd3, Lrp11, Has3, Chrna3, Ttc36, Pacsin1, Pygl,
Got1, Vstm4, Chgb, Ppp2r2b, Myl2, Scg5, Hsd11b1, Rit2, Zcchc18, 9630013D21Rik, Airn, C230057M02Rik, 3110001I22RIK, Slc10a4-ps, Lep, Nrip3, Dner, Actr3b, P2ry1, 4930588G05Rik, Prkar1b, Snhg11, Slc7a14, Aldh1a1, Hpcal4,
Cadm1, Cdh2, Rtn1, Tubb2b, AU041480, Sncg, Lgals9, Adm, Kcnmb4, Ddc, Nkx3-1, Tmem120b, Cyp11b1, Gdap1, Tbx20, Zcchc12, C030009J22Rik, Elavl4, GM19270, Ttc9, Slc40a1, Prodh, Cdsn, Pcdha2, Sult4a1,
Cyp39a1, Nefm, Btc, Ggt7, Cideb, Napb, Galnt15, Ddt, Ermardl1, Tnfrsf21, Gpihbp1, Gem, Slitrk1, Amph, Slc22a3, Slc18a2, Lyve1, Slc31a1, Muc16, Ina, Mrap2, H2-T7, Tagln3, Ech1, Arfgef3,
Basp1, Cyp17a1, Mthfd2, Prg4, Tmem14a, Snap91, Acot7, Kcnc4, Tmem37, Syt17, Tesc, Sult1a1, Mid1, Carmil1, Scg3, 5033415L01Rik, Ccp110, Dusp26, Orm3, 2900073C17Rik, Cyp3a11, Fbxl16, Igfbp3, Cplx2, Gbe1,
2900002J02Rik, Cntn1, Stmn2, Camk2n2, Chst15, Plet1os, Slc36a1, 9530001P21Rik, Ahsg, Kif21a, Kng1, Eaf2, Unc80, Cyp2b10, Ache, Ren1, Htr3b, Tmem45b, Mthfd1l, Nsg2, Nfil3, BC028528, Pnma8a, Gch1, Scg2,
Rbp7, Decr2, Flywch2, Slc2a3, Minar2, Pgbd5, Nefh, 2610034E01Rik, Sybu, Ifit1, Fmo3, Fabp5, Sgpp2, Slc6a2, Tmem178b, Rab3b, B830032F12, Epyc, Foxg1, Maoa, 2010003K11Rik, Slc6a15, Camta1, Ptgds, Vat1l,
Agtr1a, Cxcr4, Chga, Dbh, Uchl1, Fibin, Pacrg, Prss35, Smim48, Gpr22, Negr1, Serpina1c, Ngfr, Nap1l5, Hsd3b1, Resp18, Mtarc1, Cckar, Slit2, Tmprss3, Slc22a2, Sh3gl3, Syt9, Npy, Gm11827,
Rnf182, 2810037O22Rik, Eno2, A930026I22Rik, Cplx1, Cdc6, Fam163a, Vezt, Dmkn, Elavl2, Lix1, Mc2r, Cyp2c68, Hao2, AI844685, Poln, Gfra1, Fmo2, Kprp, Nampt, Slc7a8, Nrn1, Star, Slc24a4, Esyt3,
Gsta3, Mmut, Slc22a1, Ube2m, Doc2b, Syt4, Syn2, Astn1, Apod, Id1, Tmem59l, Adgrf5, Gal, Alb, Pcbd1, Pcsk1n, Rasl11b, Myl3, Syp, Nrsn1, Hecw2, Bex1, Gys2, Tubb3, Stmn3,
Nrtn, Cyp1a1, Chrnb4, Myo1b, Pak3, Fbp2, Rundc3b, Aldh1a7, Syt1, Celsr3, Ret, Syn1, Nefl, Nmb, Nkain4, Gng3, Nap1l2, Tmem179, Rnf208, Rnf5, Vgf, Pirt, Arhgdig, Gramd1b, Tmem35a,
Olfm2, Ptprn2, Th, Slc2a5, Celf4, Bex2, Ntrk1, Abca7, Hacd2, Gdf11, Elovl3, Cyp2s1, Adh1, Cadps, LOC102631981, Prph, Gm15471, Mfsd2a, Tmem130, Fkbp5, Pcbp3, Akr1b7, Perp, Snap25, Gap43,
Crmp1, Fstl5

Down-regulated or lower (298):
2310002L09Rik, 2310035P21Rik, 2610005L07Rik, 2610027K06Rik, 2900006B11Rik, 3110005L21Rik, 6430537K16Rik, 6720475J19Rik, A630023A22Rik, Acta1, Actn3, Adamts12, Adgrd1, Adrb3, Ahsp, AI256396, AI429363, AI507597, AI661384, Alas2, Aldh1b1, Alg6, Alpk2, Ankrd23, Anpep,
Aplnr, Apoe, Apol11b, Atf3, Atp2a1, Bace2, Bach2, Bank1, Bcam, Bdh1, Bhlhe40, Birc5, Bmx, Bpgm, Bpifa1, Btla, C030004G16Rik, C030013C21Rik, C530014P21Rik, Ca8, Casq1, Casq2, Ccdc122, Ccl21a, Ccnb2,
Ccr6, Cd2, Cd209g, Cd248, Cd24a, Cd52, Cd55, Cd74, Cd79a, Cd79b, Cdk1, Cep78, Chac1, Chrm4, Chrna1, Ciart, Cilp, Cldn5, Clec11a, Clec1b, Clec3b, Clu, Cmya5, Col1a1, Comp,
Corin, Coro1a, Cox6a2, Creb3l1, Creb5, Ctla2a, Cxcl1, Cxcl13, Cxcl2, Cyp2a5, Cyp2f2, D17H6S56E-5, Dbp, Ddit4l, Dhrs7c, Diaph3, Dlx5, Doc2g, E130014H10Rik, Ebf2, Ecscr, Egr1, Egr2, Eln, Eno3,
Enpp5, Fam117a, Fam174b, Fam220a, Fam53b, Fbxl18, Fcmr, Fcrl2, Fgf12, Fndc5, Fos, Gfpt2, Gimap1, Gli1, Gltp, Gm10336, Gm10401, Gm1549, GM19586, Gm20555, Gm3579, Gm3916, Gpat3, Gpr34, Gtf2h4,
Gtpbp2, Guca1b, Gypa, H2-Aa, H2-Ab1, H2-Eb1, H2-M3, H2-T23, Hamp, Hba-a2, Hbb-b1, Hbb-b2, Hcar1, Hcar2, Hjv, Hmga2-ps1, Hoxb5os, Hs3st1, Icam1, Icam2, Ier2, Igf1, Igfbp2, Igh-VJ558, Igkv15-103,
Igkv6-23, Igkv8-30, Iglc2, Iglc3, Irf8, Isg20, Itgb4, Jchain, Kank4, Kcnj3, Kdelr3, Keap1, Khsrp, Klhl30, Klk10, Klk8, Krt80, Lamb3, Tbx1, Lmo2, Lmod3, Lnx1, LOC100505088, LOC433053, Loxl2,
Map2k6, Medag, Meox2, Mgat5b, Mical1, Mki67, Mlana, Mmp8, Ms4a1, Mup10, Mup7, Mybpc2, Mybphl, Myh1, Myh2, Myh7, Myl4, Myl7, Mylpf, Myot, Mypn, Mzb1, Neb, Nherf4, Noxo1,
Nppa, Npr1, Nr1d1, Nr4a1, Nrap, Obscn, Olig1, Mia, P3h3, Pamr1, Pcolce, Pi16, Pla2g7, Plcg2, Plvap, Plxnd1, Popdc3, Pou2af1, Ppbp, Ppil1, Ppm1j, Procr, Ptgir, Ptprcap, Ptprz1,
Pvalb, Pycr1, Pygm, Rab33a, Rasip1, Rcan2, Reg3g, Rftn1, Rgs18, Riok2, Rsad2, Ryr1, S100a8, S100a9, Sbspon, Scgb1a1, Scgb3a1, Scgb3a2, Selp, Serpine1, Sfrp2, Sfrp4, Slc25a34, Slc4a1, Sln,
Smpx, Snca, Sost, Srl, Stard10, Stard3, Stum, Synpo2l, Sytl2, Tcap, Tcea3, Tecrl, Tent5c, Tfpi2, Tgfb3, Thbd, Thra, Tmem132a, Tmem163, Tmem86a, Tmod1, Tmod4, Tnfaip2, Tnfrsf11b, Tnnc2,
Tnnt1, Tnnt3, Lcp1, Trdn, Trim54, Ttn, Twf2, Txlnb, Uaca, Ube2c, Ube2g2, Unc5c, Vcam1, Vnn1, Wif1, Wnt2, Xlr3b, Zbtb12, Zfp40, Zfp52, Zfp541, Zfp994, Zfy2

Study: GSE15729
